# ITGAV

Organism: Homo sapiens
Source: Harmonizome dataset CM4AI KOLF21J CRISPRi Gene Perturbation Atlas
Set type: gene perturbation
Association: gene-gene perturbation associations by differential expression of gene A following perturbation of gene B
Measurement: gene expression by RNA-seq

integrin, alpha V. This gene encodes a protein that is a member of the integrin superfamily. Integrins are heterodimeric integral membrane proteins composed of an alpha chain and a beta chain. This protein undergoes post-translational cleavage to yield disulfide-linked heavy and light chains that combine with multiple integrin beta chains to form different integrins. This protein has been shown to heterodimerize with beta 1, beta 3, beta 5, beta 6, and beta 8; the heterodimer of alpha v and beta 3 is the Vitronectin receptor. This protein interacts with several extracellular matrix proteins to mediate cell adhesion and may play a role in cell migration. It is proposed that this protein may regulate angiogenesis and cancer progression. Alternative splicing results in multiple transcript variants that encode different protein isoforms. Note that the integrin alpha 5 and integrin alpha V chains are produced by distinct genes. [provided by RefSeq, Jan 2015] (NCBI Entrez Gene Database, 3685)

Increased expression (292):
NAGPA GUCY2D SHC4 PNPLA7 INSC RGPD6 SMTNL2 CRYBA4 ANKRD63 FBXL22 CDH15 SLC47A2 KCNAB3 CGREF1 WLS TEKT3 CEP19 GRIN3A SCN7A CPNE9 OR56A1 FAM110D ALDH1A1 GDPGP1 DNAAF3
KCNK2 SLC46A2 FNDC11 FBXL16 GPR33 SLC26A7 SLC67A1 CCR10 ACRBP H3C4 C22orf15 KCTD18 CTRL CDKN2D ATXN7L2 APLN UPB1 TNFRSF6B ADRB2 MUC1 GFRA3 CYP2E1 TNNI1 SLC16A11 PDYN
CAMP PCDHGB3 CD300A TYRP1 NPIPA7 NPIPA8 CRYGS NT5E TSHZ1 TP53TG5 ETV2 PODNL1 OIT3 PRR29 LVRN NUDT18 SPDYE11 SIGLEC6 XCL1 LBP KCNRG HCRTR2 TRPV3 WDR5B LCN10
KCNIP3 TTLL9 TMEM89 ARHGEF25 IFT70A APOBEC3H CSGALNACT1 TMPRSS7 TMPRSS5 FOXC1 TMEM196 RAB36 RASD1 F5 LAMA4 PARVG RSPH4A FMO2 TRPC7 GREP1 NPIPB2 LY6L VXN SLC49A3 SPATA46
DEPP1 CRYZL2P-SEC16B SMIM36 ACP3 SULT1B1 SAA4 OVOL1 CLDN22 TAS2R5 WEE2 CFHR3 TMPRSS11A SLC6A18 ABCC9 LURAP1L KLRC1 ZC3H11A RASL10A MYO7B FPR3 RLBP1 CATSPERH PIWIL1 PRRT4 AWAT1
CXCL14 CYP3A4 FAM178B CCR6 CYP2F1 PYDC1 CLDN5 MAP1LC3C NR1H4 SPAG8 CASQ1 VWA3A MBOAT4 BCL2L15 GAL3ST2 CCDC159 CCDC152 NOBOX GPR62 NKX6-1 C17orf107 PMP2 PCDHAC1 KLHDC1 ANKRD31
PTGDS AZIN2 RUFY4 TSPAN19 SERPIND1 MR1 DKKL1 SYNGR4 TCIRG1 SLC6A13 CLEC4D CLEC4G RNF128 CCDC27 C2CD4D RUMY3 F2RL2 SAMD5 OLFML1 TNR RBM20 ADGRA1 TAPBPL CPSF4L CTXN2
WFDC8 MSR1 IL11 POTEI LRRC26 MMP12 MMP14 C11orf42 XCR1 GOLGA8O BHLHA15 CYP3A43 AGBL1 LPA ART1 VENTX HRG CHST5 ADAMTS18 NFE2 ACADL PSD2 CORIN ICAM4 PTPN7
SLC28A1 POTEJ TM4SF18 APOL6 FUT3 PLAC8L1 TMEM221 KCNJ11 PATE1 MST1 AMER2 KCTD11 TICAM1 SLC17A6 TRPM8 PSORS1C1 CACNA2D4 PTGR3 CFAP46 SYNJ1 ATP12A SOD3 GLIS2 EPHA4 BAX
PCNT ACBD7 FAM8A1 YJEFN3 ZCWPW2 ACTA2 ADM NR5A2 BMERB1 TOP2A CDS1 UBXN1 AARSD1 CHRNA5 NARS1 PSMB5 ZNF260 DCLK3 FAM3B LEAP2 ADGRE5 TBCB NMRK2 CTNNA2 CNNM1
FBXO48 PAOX HPCA ELN LRRC61 TSACC TGFBI MKX GRIK3 SOX8 PCDH17 GDF3 BEST1 OTUB1 ACOT6 VSTM4 RWDD2A CDK3 CCNL2 NSFL1C SMIM41 CMC1 INTS14 NF2 H2BC15
CHKB ZNF135 RAD50 TSPYL1 MIPOL1 ABHD5 NFKBIZ MOCS3 VPS37C ZGPAT HMCN2 BABAM2 NDN LRP6 NPM1 NDRG4 HK1

Decreased expression (119):
- CFD (complement factor D)
- TWIST2 (twist family bHLH transcription factor 2)
- MVD (mevalonate diphosphate decarboxylase)
- GPC1 (glypican 1)
- FANCD2OS (FANCD2 opposite strand)
- SLC16A14 (solute carrier family 16 member 14)
- C17orf100 (chromosome 17 open reading frame 100)
- CD163L1 (CD163 molecule like 1)
- CPM (carboxypeptidase M)
- ATP6V0A4 (ATPase H+ transporting V0 subunit a4)
- ADCK5 (aarF domain containing kinase 5)
- LRRC39 (leucine rich repeat containing 39)
- A1CF (APOBEC1 complementation factor)
- ZNF319 (zinc finger protein 319)
- NOL3 (nucleolar protein 3)
- SULT1A3 (sulfotransferase family 1A member 3)
- TGFB3 (transforming growth factor beta 3)
- MADCAM1 (mucosal vascular addressin cell adhesion molecule 1)
- RBP2 (retinol binding protein 2)
- EMCN (endomucin)
- PVALB (parvalbumin)
- JAG2 (jagged canonical Notch ligand 2)
- FGF23 (fibroblast growth factor 23)
- DRD2 (dopamine receptor D2)
- ZNF599 (zinc finger protein 599)
- MCHR1 (melanin concentrating hormone receptor 1)
- HCN3 (hyperpolarization activated cyclic nucleotide gated potassium channel 3)
- ARHGDIG (Rho GDP dissociation inhibitor gamma)
- VCAN (versican)
- SNAP91 (synaptosome associated protein 91)
- MUC16 (mucin 16, cell surface associated)
- TRPV1 (transient receptor potential cation channel subfamily V member 1)
- HGH1 (HGH1 cochaperone)
- NREP (neuronal regeneration related protein)
- ZNF195 (zinc finger protein 195)
- GK (glycerol kinase)
- ZNF263 (zinc finger protein 263)
- SMARCD3 (SWI/SNF related BAF chromatin remodeling complex subunit D3)
- KANK4 (KN motif and ankyrin repeat domains 4)
- YOD1 (YOD1 deubiquitinase)
- PCDH15 (protocadherin related 15)
- KLK10 (kallikrein related peptidase 10)
- MON1A (MON1 vesicular trafficking associated A)
- GCLM (glutamate-cysteine ligase modifier subunit)
- H2BC9 (H2B clustered histone 9)
- ATG13 (autophagy related 13)
- GRK2 (G protein-coupled receptor kinase 2)
- ASTE1 (asteroid structure-specific endonuclease 1)
- FAM171A2 (family with sequence similarity 171 member A2)
- KPTN (kaptin, actin binding protein)
- MAN2A2 (mannosidase alpha class 2A member 2)
- ALG10 (ALG10 alpha-1,2-glucosyltransferase)
- IRF3 (interferon regulatory factor 3)
- PIGH (phosphatidylinositol glycan anchor biosynthesis class H)
- FBLL1 (fibrillarin like rRNA 2'-O-methyltransferase 1)
- KCTD17 (potassium channel tetramerization domain containing 17)
- AMOT (angiomotin)
- ZNF723 (zinc finger protein 723)
- PNMA8A (PNMA family member 8A)
- TAS2R4 (taste 2 receptor member 4)
- C12orf76 (chromosome 12 open reading frame 76)
- SHROOM2 (shroom family member 2)
- GAREM2 (GRB2 associated regulator of MAPK1 subtype 2)
- TMEM125 (transmembrane protein 125)
- MAPK3 (mitogen-activated protein kinase 3)
- CLCN4 (Cl-/H+ antiporter 4)
- CDH6 (cadherin 6)
- TYMP (thymidine phosphorylase)
- PYROXD1 (pyridine nucleotide-disulphide oxidoreductase domain 1)
- FMN1 (formin 1)
- FREM2 (FRAS1 related extracellular matrix 2)
- PLEKHA8 (pleckstrin homology domain containing A8)
- FES (FES proto-oncogene, tyrosine kinase)
- PNPLA5 (patatin like domain 5, triacylglycerol lipase)
- ARHGEF37 (Rho guanine nucleotide exchange factor 37)
- WDR53 (WD repeat domain 53)
- ZNF7 (zinc finger protein 7)
- ALG13 (ALG13 UDP-N-acetylglucosaminyltransferase subunit)
- TNFAIP2 (TNF alpha induced protein 2)
- RSPH3 (radial spoke head 3)
- C1GALT1C1 (C1GALT1 specific chaperone 1)
- TMEM41B (transmembrane protein 41B)
- BABAM1 (BRISC and BRCA1 A complex member 1)
- PRR7 (proline rich 7, synaptic)
- RBFOX2 (RNA binding fox-1 homolog 2)
- CDA (cytidine deaminase)
- ERBB4 (erb-b2 receptor tyrosine kinase 4)
- B3GAT1 (beta-1,3-glucuronyltransferase 1)
- INTS4 (integrator complex subunit 4)
- SESN1 (sestrin 1)
- PHTF1 (putative homeodomain transcription factor 1)
- STARD7 (StAR related lipid transfer domain containing 7)
- MPP2 (MAGUK p55 scaffold protein 2)
- RPS15A (ribosomal protein S15a)
- ZNF550 (zinc finger protein 550)
- GPRIN1 (G protein regulated inducer of neurite outgrowth 1)
- LFNG (LFNG O-fucosylpeptide 3-beta-N-acetylglucosaminyltransferase)
- WBP4 (WW domain binding protein 4)
- SH3BGR (SH3 domain binding glutamate rich protein)
- PDPN (podoplanin)
- SERAC1 (serine active site containing 1)
- CWF19L1 (CWF19 like cell cycle control factor 1)
- DGKE (diacylglycerol kinase epsilon)
- SLC6A15 (solute carrier family 6 member 15)
- PGM2L1 (phosphoglucomutase 2 like 1)
- DSCC1 (DNA replication and sister chromatid cohesion 1)
- NES (nestin)
- ZMPSTE24 (zinc metallopeptidase STE24)
- LRRC34 (leucine rich repeat containing 34)
- TMEM184B (transmembrane protein 184B)
- BAIAP2L1 (BAR/IMD domain containing adaptor protein 2 like 1)
- LASP1 (LIM and SH3 protein 1)
- ID2 (inhibitor of DNA binding 2)
- ACSL3 (acyl-CoA synthetase long chain family member 3)
- ADCY7 (adenylate cyclase 7)
- NSDHL (NAD(P) dependent 3-beta-hydroxysteroid dehydrogenase NSDHL)
- ZNF175 (zinc finger protein 175)
- SH3PXD2A (SH3 and PX domains 2A)
- WASF3 (WASP family member 3)
